Gene list: CPC006 WSUDLCL2 6H-(-)-gallocatechin gallate-88.8
Species: Homo sapiens
Database: Enrichr library LINCS L1000 Chem Pert
Set type: genes differentially expressed after treatment with a drug or compound
Resource: https://clue.io/

Up-regulated or higher (110):
ABR, ADH5, AGXT, AKAP13, ALDOC, AMPH, ANP32A, ANXA9, AP2S1, APEH, APMAP, ASMT, ASRGL1, ATP11B, ATP1B1, ATP6V0C, ATP6V0E1, BCAR3, BRD3OS, BTF3P11, C2CD5, C5, CA14, CACNA1D, CBLL1,
CD163, CD3G, CD4, CD7, CDC14B, CDH3, CDHR1, CEP76, CHAC1, CLCNKB, COPS7B, CPD, CYLD, CYP2E1, CYP2W1, DNMT1, ENPP1, ERLIN1, FAM234B, FBXO9, GGCX, GRID2, GRIN1, H2BC8, HACL2,
HDC, HFE, HLA-DRA, HRH4, HTR3A, HUNK, HUS1, IDH3A, IFNA2, IL16, ISOC1, JAG2, KAZN, KCNQ2, KIF17, LOC145678, LOX, LSM14A, MARS1, MIF, MNAT1, MVB12B, NEMP1, NEU2, NPAS2,
NPEPL1, NPHS2, NPRL3, NPY, OTOF, P2RY14, P2RY2, PDE4DIP, PLCE1, PLEKHM1, PPIA, PRNP, PROM1, PTMA, RBCK1, REEP4, RELB, RPA1, RTN3, SOS2, SOX11, SYNRG, TAPBPL, TDRD3, TFDP2,
TRIM13, TUBB6, UBE2C, WASHC3, WFDC8, XPNPEP2, YME1L1, ZWINT, ZXDB, ZXDC

Down-regulated or lower (41):
- CEP57 (centrosomal protein 57)
- ABHD5 (abhydrolase domain containing 5, lysophosphatidic acid acyltransferase)
- SPEN (spen family transcriptional repressor)
- ZNF862 (zinc finger protein 862)
- CDK10 (cyclin dependent kinase 10)
- CENPS (centromere protein S)
- CPNE6 (copine 6)
- ERBIN (erbb2 interacting protein)
- SESN1 (sestrin 1)
- P4HA2 (prolyl 4-hydroxylase subunit alpha 2)
- ECEL1 (endothelin converting enzyme like 1)
- DNAH9 (dynein axonemal heavy chain 9)
- ARL2BP (ARF like GTPase 2 binding protein)
- AGBL5 (AGBL carboxypeptidase 5)
- ADAMTSL2 (ADAMTS like 2)
- NET1 (neuroepithelial cell transforming 1)
- TFDP1 (transcription factor Dp-1)
- GRM1 (glutamate metabotropic receptor 1)
- PLEKHH3 (pleckstrin homology, MyTH4 and FERM domain containing H3)
- APRT (adenine phosphoribosyltransferase)
- GAPDH (glyceraldehyde-3-phosphate dehydrogenase)
- BSPRY (B-box and SPRY domain containing)
- EDNRB (endothelin receptor type B)
- EIF4A1 (eukaryotic translation initiation factor 4A1)
- ST3GAL5 (ST3 beta-galactoside alpha-2,3-sialyltransferase 5)
- DPYD (dihydropyrimidine dehydrogenase)
- HSD17B12 (hydroxysteroid 17-beta dehydrogenase 12)
- CALM1 (calmodulin 1)
- ALDH3B1 (aldehyde dehydrogenase 3 family member B1)
- EML3 (EMAP like 3)
- FOXM1 (forkhead box M1)
- DNAJC9 (DnaJ heat shock protein family (Hsp40) member C9)
- ATP5MG (ATP synthase membrane subunit g)
- HFE (homeostatic iron regulator)
- CA2 (carbonic anhydrase 2)
- KDSR (3-ketodihydrosphingosine reductase)
- BRCA2 (BRCA2 DNA repair associated)
- RNMT (RNA guanine-7 methyltransferase)
- CENPC (centromere protein C)
- GPATCH8 (G-patch domain containing 8)
- COPS2 (COP9 signalosome subunit 2)
